# tocainide-7351

Organism: Homo sapiens
Source: Harmonizome dataset CMAP Signatures of Differentially Expressed Genes for Small Molecules
Set type: small molecule perturbation
Association: gene-small molecule associations by differential expression of gene following small molecule perturbation
Measurement: gene expression by microarray

Increased expression (99):
FLJ11292, ARTN, EZH1, TRPM4, NEUROD4, SOX15, BIN1, TRIP11, MAP1A, XRCC6, XDH, KLHL22, PXN, STON1, GUCA2A, RNF126P1, ARVCF, RAD54L2, LMAN1, SRRM2, PDAP1, CASP2, RPL23AP32, NAG18, PDE8B,
RBM19, BCKDHB, SEMA3B, PRELID3A, ZSCAN32, HIPK2, GRK2, SLC25A23, AP5Z1, S100A8, TASL, VAC14, ORAI2, AKR1C1, KIZ, PDK2, HOXB1, KIDINS220, HFE, AHI1, MMRN2, SLC35E2A, PDK1, TMT1A, ZNF778,
CCDC88A, RPLP2, TPMT, CHM, GM2A, PBXIP1, QPCTL, NFRKB, NEURL1, REST, RECQL5, PVR, STMN1, TRIM3, FZR1, RUNX1T1, RPL23AP53, SECTM1, TRAK1, ATOSB, N4BP3, RANBP1, CHKB, ATP11A, RAB11B,
TBX6, HOXA6, PICK1, PCDHB17P, LMF2, ZNF682, RGS12, ELL2, HLA-DQB1, TMEM212, COX4I1, AAGAB, PHF3, TNFRSF25, MFAP3L, AGXT, CNR2, CACNA1H, CD74, RABGAP1L, ECPAS, SSPN, JHY, DALRD3

Decreased expression (98):
FAM30A, HDHD3, PCDHB3, COQ6, SLC35C1, GPC3, MATK, C14orf93, INTS14, FOSL1, MRPL52, GPX2, SLC39A7, FAAH, IL4R, ENTPD7, EMSY, LSM14B, CLCN2, LRCH3, ZNF747, EFNA3, ALG12, TRAF5, DNAL4,
RNF31, DCAF17, FAAP24, ASAP1-IT1, CRYBG1, SLC17A5, SH2D4A, SUPT3H, KDM5C, ZNF212, DNALI1, FAM53B, ADCY7, ZNF480, STARD3, LIG4, RELB, PLCB3, ZNF574, DNAJB2, ZNF623, IRF1, TDRD1, FLVCR2, ETAA1,
CDK3, SLC29A2, ULBP2, C5, DTX4, PIP5K1C, STAG3L4, NBEAL2, PLEKHG6, ERMAP, HYI, PIM2, ATG2A, ZFP30, LMNB1, HSPA1L, POLR3D, RHOBTB1, HMOX1, GSTT1, RFNG, NDE1, DYSF, PCDHA6, RAB11FIP5,
LHPP, IFI6, NEIL3, PHC1, CHST12, GLS2, GNL1, ATAD3A, RRP9, MTNAP1, RNF39, INCENP, CCDC69, MUL1, BATF, GBP2, CWC25, NRSN2, BAG4, DNMBP, ZNF141, RBL1, SGTA
